Gene set: CPC006 A375 24H-BRD-K56343971-10.0
Species: Homo sapiens
Database: Enrichr library LINCS L1000 Chem Pert
Set type: genes differentially expressed after treatment with a drug or compound
Resource: https://clue.io/

Up-regulated or higher (218):
NSUN5, IQCK, ZKSCAN4, OCEL1, DDB1, CBLL1, NPY4R, CCDC91, PIP4K2A, HRH1, TNFAIP8, CDH8, TGFBR2, DTX2, IDUA, INPP5D, INTS9, NVL, HUS1, NRP2, ABI3BP, NPM3, ALG6, NRIP3, MARS1,
ARHGAP12, NPFFR1, RGS9, SLC27A3, PPFIBP2, BRD3OS, POU3F2, NRG1, CFLAR, IGKC, KDM5B, PRPH, SYNRG, FGA, IGF1R, WSB1, MLEC, PIP, EIF3A, CACNA1D, ANGEL2, CHMP7, PYCR3, DNMT1, TMED10,
YME1L1, PMAIP1, CDC14A, GRIN1, PPIA, FOXN3, TCF12, KIF18B, OGFRL1, HOMER2, CDC25B, FZD9, CCDC25, DCAF6, AKAP13, PCDH1, TM4SF4, KRT31, PATJ, EI24, TBC1D13, ISYNA1, GART, PPP3R1, IL22RA1,
DLGAP2, MATCAP2, CYP2A7P1, MACO1, COCH, TBC1D1, PLPBP, EPOR, IFT81, GFPT1, GSAP, TGM3, ATP6V0E1, HERC5, DUSP22, AP3B1, KIF18A, PGAM1, COX7B, PPP6R1, MAGOHB, AP3D1, COX7A2, ZZEF1, CASP1,
PTPRC, GREM1, PPP1CC, RERGL, CRYZ, CYP2E1, KIFC3, CMAS, AFF1, TJP1, ASRGL1, ALDH1L1, ARID4B, HMGXB4, NPAS1, NUDT2, OASL, ZRSR2, VCL, NR4A3, FOXM1, RTN3, PCNA, ACTL7A, DCAF11,
FASTKD2, ZNRF4, KIAA0894, ITGA2, ADAMTS8, TMEM39A, ICAM2, ANK1, SPAG7, PPP1CB, ADNP, NR0B2, CALU, NR0B1, PPFIBP1, CENPN, BTF3P11, NAV2, DNAH6, NAP1L1, MAPRE3, RELB, INPP5B, KAT8, IFNW1,
IFT122, NCR1, ABI2, TIMP3, AP1S1, RNPS1, HBB, TAOK2, DTL, CAMP, APBA3, ITPR1, SNTB2, NR3C1, NPM1, PRPF40A, DSTNP2, ID4, ITGB1BP1, CRH, CHAC1, PPP2R5D, DST, C2CD5, P2RY2,
TCTA, KBTBD2, DMRT1, ASTN2, TCF21, CCHCR1, H3C3, DDX31, DYNC1LI2, ZNF329, ATXN10, STK10, IFT74, NTRK3, CTSZ, TNFRSF11B, P2RY14, WASHC3, ATF2, TAPBPL, L1CAM, TCP11L1, AGFG2, PRR14, TRAM2,
ASCL1, CFI, KLHL20, HDLBP, ETV2, SYNE2, IGHM, H1-10, NRP1, MPC2, KCND2, IDH3A, GJD2, CREBBP, NCAM1, ITGB5, NPR2, ZNF492

Down-regulated or lower (312):
AAK1, ABCD1, ABHD2, ACOT13, ACSBG1, ACTB, ADAM5, ADAMTS2, ADCY1, ADCY2, ADGRE3, ADRB2, AJAP1, AKR1C1, AKT1, ALAD, ALOX12, ALOX12B, ALOX5, ALX3, AMACR, AMD1, AMH, ANKHD1, ANKLE2,
ANKRD36BP2, ANKRD55, ANO1, ANO2, ANXA3, ANXA5, AP1M2, AP4S1, APAF1, APBB2, APP, APPBP2, AQP1, ARF1, ARFIP1, ARHGAP22, ARHGAP25, ARHGAP26, ARHGAP28, ARHGDIB, ARHGEF40, ARIH2, ARL1, ARL2, ARMC8,
ARMC9, ARMCX5, ARRB2, ARSB, ASB1, ASIC2, ASNS, ASXL1, ATG4B, ATP2B1, ATP2C1, ATP4A, ATP5F1C, ATP5MJ, ATP6AP2, ATP6V1D, ATP8B4, BABAM2, BACH1, BCAT1, BCL3, BCL6, BET1, BFSP2, BHLHE40,
BLCAP, BOP1, BPI, BRD3, BSPRY, BTN3A1, C1orf159, C22orf31, C7, CA12, CA4, CA7, CACFD1, CACNB1, CADM4, CALM1, CALR, CAPNS1, CARMIL1, CASP10, CASP3, CCL5, CCPG1, CD44, CD47,
CD84, CD86, CDC123, CDC14A, CDC14B, CDC16, CDC40, CDC42EP2, CDH18, CDK14, CDK17, CDK5R1, CDKL5, CDKN2D, CEACAM7, CENPA, CENPC, CES3, CETP, CHAT, CHD9, CHI3L1, CHKA, CHMP1B, CHMP6,
CHRNA4, CIAO3, CIC, CLDN9, CLIC3, CLIP2, CLPTM1, CLTC, CNIH1, CNN3, CNOT4, CNPY2, CNTLN, COA1, COBLL1, COL10A1, COL11A1, COL11A2, COL16A1, COL4A6, COL5A1, COPE, COX5B, CRK, CST8,
CYP19A1, CYP2D6, CYP3A43, DAXX, DBN1, DCAKD, DDOST, DDX18, DDX5, DEGS1, DEPDC5, DGKA, DHRS2, DNAJC1, DOK4, DSCC1, DTNB, DUSP3, DYNC1H1, DYRK1B, EED, EGFL6, EGFR, EHMT1, EIF3M,
EIF4E2, EIF4EBP1, EIF4G1, ELF5, ELMO1, EML3, EPHA4, ERI2, ESRRA, FAM13A, FAM149A, FAM149B1, FAM153A, FAM215A, FBXO9, FBXW4P1, FERMT2, FGF18, FGF5, FGFR2, FIRRM, FKBP6, FN3KRP, FOLH1, FOXO1,
FPGT, FRAT1, FRAT2, FUBP1, FXYD3, FXYD5, GABPB1, GABRA5, GABRG2, GAS7, GCAT, GDF2, GFI1B, GGTLC2, GIP, GIT2, GK, GMIP, GMPR2, GNA11, GNAS, GNB3, GNL3LP1, GNPDA1, GOLGA7,
GORASP2, GPAA1, GPATCH3, GPM6B, GPR25, GPX7, GRK3, GRN, GTF2A1, GTF3C2, GTPBP4, GUCA2B, GUCY1A2, GYG2, H2AC6, H2AC8, H2AZ2, H2BC5, H2BC9, H3C11, HAMP, HCG4, HCN2, HDAC6, HFE,
HLA-DMA, HMG20B, HMGCS1, HNRNPA1, HNRNPC, HNRNPH2, HOXC4, HROB, IKBKE, IL1B, IL4R, ITGB5, JMJD6, JPT2, KHDC4, KIF14, KIFBP, KLHL21, LAGE3, LAMA3, LINC01565, LSR, MACF1, MELK, MRM2,
MTERF3, MYL9, NENF, NUSAP1, OXCT1, PHGDH, PIGB, PIP4K2B, POU2F1, PPIL2, PSME2, PTPRC, PUF60, RAB11FIP2, RALGDS, RETREG2, RNH1, RPN1, RUVBL1, SACK1E, SATB1, SH3BP5, SLC25A16, SLC35F6, SLC37A4,
STAT5B, TEDC2, TFDP1, TGFBR2, TIMM17B, TOR1A, TRAM2, WASF3, YJU2, ZC2HC1C, ZNF443, ZNF821
